Probenecid-600 mg/kg in Corn Oil-Rat-Kidney-1d
Rattus norvegicus, Enrichr library DrugMatrix

Set type: genes differentially expressed in rat or human cells and tissues after a compound
Resource: https://ntp.niehs.nih.gov/drugmatrix/

Up-regulated or higher (366):
Acaa1b Acaa2 Acadl Acadm Acads Acat1 Acly Acp2 Acsl4 Acta2 Acyp1 Add3 Auh Aif1 Ak2 Akr1a1 Akr1b15 Alb Anapc2 Anpep Anxa1 Apoo Arfgef1 Arpc1a Ascl2
Aspa Atp5f1a Atp5f1c Atp5f1d Atp5mc1 Atp5mf Atp6v1h Baz1b Bckdhb Bex3 Bola1 Bola3 Bsg C1h11orf58 C5h1orf210 Calm3 Camk1 Camk2n1 Cbs Ccdc12 Ccdc126 Cdhr5 Cdipt Cdk5 Chchd3
Chd1l Chrac1 Churc1 Clpp Clybl Cmbl Cog2 Col18a1 Col6a3 Commd6 Comt Cope Cops4 Cox17 Cox7a2l Cox7b Cp Cpsf3 Crat Cryab Csrp1 Cstb Ctnnbl1 Ctsh Cx3cl1
Cxcl12 Cyb5a Cyp2e1 Dcxr Ddx1 Decr1 Defb1 Diaph1 Dnajc15 Dnmt1 Dnpep Dph3 Dpp7 Dus1l Dusp11 Echdc2 Eci3 Edf1 Eef2 Egf Ehhadh Eif2s1 Eif3h Eif4a1 Eif4e
Eif5 Eif5b-ps1 Ephx1 Espn Ezr Fads1 Fahd1 Fahd2a Fam120a Fars2 Fastkd2 Fbln5 Fbxo22 Fbxw5 Fgf9 Fhl1 Fmc1 Fmo3 Fth1 Furin Fxyd2 G0s2 Gclm Gda Gdi2
Ggh Gk Glb1 Glrx3 Gnb1 Gng13 Gramd1b Grpel1 Gsr Gsta2 Gsta3 H2az2 Haao Hadh Hddc3 Hexa Hnrnpf Hoga1 Hsd11b2 Hsd17b10 Hspa8 Hspbap1 Hspe1 Igfbp2 Igfbp3
Ilk Inmt Irak1 Kdelr1 Khk Klk1b3 Kmo Krt7 Lamp1 Lamtor4 LOC302085 Lsm5 Ltap1 Lyz2 Mccc1 Mcee Mcrip2 Med21 Mesd Mgat4b Mgmt Mgp Mgst1 Mif Mpp1
Mrfap1 Mrpl16 Mrpl28 Mrpl32 Mrpl53 Mrpl9 Mrps23 Mrps25 Mrps35 Msrb1 Mtch2 Mterf4 Mxd4 Nat8f3 Naxe Ncbp1 Ndrg1 Ndufa5 Ndufb10 Ndufb11 Ndufb5 Ndufb8 Ndufv2 Nedd8 Nit2
Nme2 Nop53 Npc2 Npm1 Nprl2 Nr1h2 Ntmt1 Nubp1 Nudt16l1 Nxt1 Odc1 Osgin1 Ostf1 Oxa1l P4hb Pah Pbld1 Pccb Pck1 Pdcd2 Pdcd6ip Pgls Pgrmc1 Phb2 Phpt1
Pitpnb Plac8 Plcg1 Plpbp Plpp6 Pnpt1 Pold4 Polr2f Pop5 Prelid1 Prodh2 Psma2 Psma4 Psma5 Psmb3 Psmb4 Psmb7 Psmc2 Psmc4 Psmd12 Psme4 Ptcd3 Purb Pxmp4 Rab11a
Rab24 Rab3ip Ran Rangrf Rbbp7 Rbis Rbm39 Rbm8a Rbp1 Ren Retsat Rexo2 RGD1565157 Rhcg Rhoc Rida Rnaset2 Rpl10 Rpl10a Rpl12 Rpl23 Rpl32 Rpl35a Rpl39 Rps15
Rps17 Rps19 Rps5 Rps6 Rpsa Rtcb Rtl8a Samm50 Sar1b Scnm1 Sdhb Sec23b Selenbp1 Selenof Selenow Sephs1 Sephs2 Sertad1 Sesn1 Sft2d1 Slc22a1 Slc22a2 Slc25a4 Slc25a45 Slc27a2
Slc4a2 Slc6a18 Slc7a12 Smc3 Smco4 Sod1 Sod2 Son Sox18 Spag9 Sparc Spop Srsf5 Ssna1 St3gal6 Stard10 Stmn1 Sult1c2a Tagln2 Tarbp2 Tatdn2 Tbca Tbce Tcp1 Tepsin
Tff3 Tgoln2 Thnsl2 Timm10 Timm13 Timm8a1 Tm9sf2 Tmem14c Tmem150a Tmem205 Tmem223 Tmem252 Tmem256 Tmem51 Tmlhe Tnc Tns1 Tollip Tpd52l2 Tram1 Trappc2l Trim28 Trir Trpm7 Tsc22d1
Tsku Tst Txndc15 Uap1l1 Uqcrh Use1 Usp21 Vps25 Washc3 Wbp1l Wfdc2 Xylb Ybx1 Yrdc Zdhhc16 Zfp469

Down-regulated or lower (234):
Gclc, Acsm2, Atp5po, Atp6v1c1, Gbe1, Hao2, Ei24, Mrpl17, Perp, Ankmy2, Atp6ap2, Cotl1, Col4a5, Lrp2, Hnrnpk, Dusp2, Gucy1b2, Pts, Cdh1, Wbp2, Apcs, Atp5mc2, Rpl6, Epcam, Ccz1,
Lage3, Galm, Acss2, Cops6, Taldo1, Sert1, Entpd4, Sostdc1, Sumo3, Slc25a3, Ppp1r1a, Esd, Chst10, Pklr, Atp5mc3, Pnrc1, Kat2b, Stmp1, Eif4g2, Smad5, Acox1, Snw1, Ldha, Bach1, Tgm2,
Ghdc, Umod, Hibadh, Skap2, Slc25a30, Hacl1, Etnk1, Gstt3, Ninj1, Ldhb, Tspan3, Mdh2, Mrps12, Degs1, Scn4a, Clpx, Cd74, Fibp, Cryz, Nit1, Cdo1, Psat1, Cox5a, Thada, Pkig,
Btbd1, Csde1, Mrps5, Optn, Slc37a4, Thoc5, Psma6, Papss1, S100a16, Dio1, Nptxr, Kiaa1191, Mbd3, Tspan12, Idh3g, Mmp2, Gatm, Arid2, Tmem50b, Ybx3, Canx, Abhd14b, Slc38a3, Slc30a9, Me1,
Pttg1ip, Faap24, Slco1a1, Hrg, Btf3, Popdc2, Stt3b, Rere, Aadat, Clcn1, Adora3, Aldh6a1, Cdc50a, Ermp1, Ap2m1, RGD1561181, Cltrn, Hsbp1, Mtpn, Eln, Vps29, Banf1, Tubb4b, Nlgn2, Arl2bp,
Bles03, RGD1564906, Vdac3, Pyroxd2, Sdhd, Bkgd, Pgam1, Hmga2, Asic3, Fmo1, Osbpl9, Atp5pb, Serp1, Ubl3, Glul, Vdac2, Slc2a5, RT1-Da, Rheb, Laptm4b, Ramp2, Hbs1l, Uqcrc2, C1qbp, Vps51,
Herpud1, Calm2, Rbpms2, Agrn, Tsen34, Cisd1, Dram2, Dync1i2, Lrpap1, Glod5, Ube2z, Tmbim6, Msl2, Cdc42, Timm23, Slc3a1, Rps8, Sf3b2, Fat1, Cpeb4, Ddx6, Dst, Crym, Nipsnap1, Pole4,
Manba, Ccni, Mtmr2, Ibsp, Acy1, Dusp7, Igfbp5, Ppp2r1b, Cd63, Adss2, Nedd4, Tacr1, Med1, Rnf10, Mal2, Ltbp4, Cox19, Elovl1, Inhbe, Cxxc5, Slc7a7, Dao, Vegfa, Spon1, Ahcy,
HIAT1, Snx3, Hnrnph3, Slc35b3, Atp6v1a, Coa5, Plpp3, Minpp1, Bzw1, Rraga, Isg20l1, Clp1, Anapc5, Sypl1, Ndufs7, Arf4, Zfand6, G6pc1, Marchf6, Pabir1, Rnps1, Mgat3, Capn15, LOC690109, Cul3,
Pecr, Rnf5, Septin4, Upb1, Kcna2, Dapk1, Cops9, C9h2orf69, Sdcbp
